# CPC012 PC3 24H-BRD-K32485462-10.0

Organism: Homo sapiens
Source: Enrichr library LINCS L1000 Chem Pert
Set type: genes differentially expressed after treatment with a drug or compound
Resource: https://clue.io/

Up-regulated or higher (31):
- CFAP45 (cilia and flagella associated protein 45)
- CDK2 (cyclin dependent kinase 2)
- ABL1 (ABL proto-oncogene 1, non-receptor tyrosine kinase)
- DCAF11 (DDB1 and CUL4 associated factor 11)
- DBP (D-box binding PAR bZIP transcription factor)
- DLGAP1 (DLG associated protein 1)
- DSG2 (desmoglein 2)
- ARHGAP28 (Rho GTPase activating protein 28)
- CERS4 (ceramide synthase 4)
- EP400 (E1A binding protein p400)
- APMAP (adipocyte plasma membrane associated protein)
- CA12 (carbonic anhydrase 12)
- PNMA2 (PNMA family member 2)
- CR2 (complement C3d receptor 2)
- CEP76 (centrosomal protein 76)
- CALCRL (calcitonin receptor like receptor)
- AKAP13 (A-kinase anchoring protein 13)
- BATF (basic leucine zipper ATF-like transcription factor)
- CIAPIN1 (cytokine induced apoptosis inhibitor 1)
- CBFA2T2 (CBFA2/RUNX1 partner transcriptional co-repressor 2)
- ALOX5AP (arachidonate 5-lipoxygenase activating protein)
- DLGAP4 (DLG associated protein 4)
- ASB4 (ankyrin repeat and SOCS box containing 4)
- NAXD (NAD(P)HX dehydratase)
- NOTCH1 (notch receptor 1)
- ETV2 (ETS variant transcription factor 2)
- GMNN (geminin DNA replication inhibitor)
- CHRDL1 (chordin like 1)
- GNB5 (G protein subunit beta 5)
- MVB12B (multivesicular body subunit 12B)
- PRDX3 (peroxiredoxin 3)

Down-regulated or lower (3):
- PRKACA (protein kinase cAMP-activated catalytic subunit alpha)
- GAP43 (growth associated protein 43)
- LPGAT1 (lysophosphatidylglycerol acyltransferase 1)
